Organism: Rattus norvegicus
Source: Enrichr library TG GATES 2020
Set type: genes differentially expressed in rat or human cells and tissues after a compound
Resource: https://toxico.nibiohn.go.jp/english/

Genes (441):
Col6a3, Pklr, Glyatl2, Mrps18b, Irf2bp2, Pdcd4, Onecut2, Acbd6, Acat1, Blvra, Mzt2, Tlr4, Tusc3, Aig1, Gzma, Rbm15, Magi3, Cyp4a1, Fzd4, Apoa4, Col1a1, Rprm, Slc38a2, Gpt, Hdc,
Nr1d1, LOC102553917, Bhlhe40, Fgfr3, Neu2, Phlda3, APOO-PS, Rcan1, Abhd2, Tmem184c, Sugct, Folr2, Med31, Sh2d4a, Adh7, Fads2, Psma7, Fbxo46, Gfra1, Acsf2, Ctps2, Cxxc1, Nav2, Fam117b, Chchd6,
Spin2b, Lpl, Dhrs4, Cela1, Snx10, Mgat4b, Dmac2l, Ndufa3, Miox, Fabp3, Tcerg1, Eci1, Hsdl2, Casp4, Lyrm2, C2h4orf46, Lrp5, Alcam, Akap7, Topbp1, Xpnpep2, Rsbn1, Abcb9, Slc9d1, Mtif2,
Ggh, Plin2, Mgll, Ctsc, Mcts2, Elapor1, Glt1d1, Rcc2, Nim1k, Slc30a1, Zwint, Atf5, Acot1, Cndp1, Selenow, Acaa2, Col1a2, Skil, LOC100909491, Cyp1a2, Slc13a3, Idi1, Hspb1, C1qb, Stac3,
Tmem14c, Ptprn2, Cadps2, C1qc, Acsm5, Me1, Ociad2, Zfp90, Acot4, Fgf13, Slc25a45, Cyp2a1, Cyp2f4, Hmgcl, Rnf217, Nipal2, Cited2, Elovl6, Nupr1, Med13, Aldh5a1, F5, Ttc13, Cyp2t1, Lyplal1,
Aqp3, Acot8, Slc26a1, Mcrip2, Scarb1, Vnn1, Adh4, Adtrp, Mrpl49, Lrpprc, Akr1c1, Il2rb, Mest, Ahctf1, GM14744, Ugt2b, LOC100912469, Abhd6, Irs3, C8h11orf65, Acacb, Tsku, Ogt, Abhd5, Ppp1r10,
Ech1, Ak4, C1galt1c1, Nfe2, Gmpr2, Tmem37, Ccdc66, Praf2, Eif4ebp3, C8a, Ugp2, Ctss, B4galnt1, Tatdn3, Zeb2, Hyal3, Isoc2b, P2ry2, Acadl, S1pr2, Ehhadh, Resp18, Fzd1, Bmf, Aldh1b1,
St3gal1, Popdc2, Aqp7, Cd48, Top2a, Apeh, Slc22a4, Gcdh, Thnsl2, Ccl6, LOC684841, Wfdc3, Adora1, Adig, Chd1, Il1r1, Larp1, Pilra, Hsd11b1, LOC100912602, Aco1, Lox, Slc46a1, Plekhb1, Abcb1a,
Knstrn, Icoslg, Phtf2, Abhd1, Zfp770, Timm10b, Arhgef28, Epb41l1, Nap1l1, Lgals2, Lcnl, Ugt2b1, Ppfibp2, Ten1, Insig2, Timm21, Pelo, Extl1, Suclg1, Hyls1, Sgcb, Zfp68, Dtd1, Slc27a2, Ltbp4,
Acot9, Gstm7, Hdhd3, Hadhb, Pex19, Tubb5, Cpt1b, Slc25a20, Itgav, Rab30, Spink1, Cyp17a1, Capg, Cdkn1a, Gpnmb, Acsl3, Rnf125, Pkib, Zfp639, Abca8a, Tnfrsf11b, Zfp386, Obp3, C5h1orf50, LOC102550606,
Tkfc, Hibch, Serpina7, Tm7sf2, Pira2, Mturn, Inhba, LOC102555644, Cd5l, Rhof, Agpat3, Asns, Aldh1a1, Tmem38b, Epcam, Plcxd2, Zdhhc2, Cd63, Dhrs7, Ift70b, Sirt3, Stard5, Aldh1l2, Agxt, Abcg8,
Mup4l1, Acot2, Cobl, Acot12, Crem, Gfra3, Ifitm3, Slc17a3, Traf6, Rmdn2, Cyp3a9, NUDT10, Shb, Tfrc, Efna5, ALDR5, Aspg, Cox15, Slc27a1, Slc25a15, Elf1, Ptprk, Nectin3, Csrp1, Afg1l,
Bbs2, Sesn1, Adamts1, Cyp4a3, Acadvl, Crot, Cyp4a8, G0s2, Oxsm, LOC102552343, Prxl2b, Cyp8b1, Ptprc, Pxmp4, Clcn3, Lepr, B4galt1, Crebzf, Asap2, Ccnd1, Cyp2j3, Ifi44, Mme, Decr2, C1qtnf1,
Wee1, Otub2, Sorl1, Pfkfb1, Prelid2, Psmb8, Aurka, Spmip11, Cdc42ep1, Cd46, Il6st, Immt, Asb5, Dusp1, Tbc1d9, Fbxl4, Tcf19, Anxa7, Tcea3, Bmp8a, Pcp4l1, Acad11, Mterf2, Fabp7, Akr7a3,
Crat, Ocln, Zscan5b, Ube2n, Acp3, Rgs16, Tmem263, GM4961, Ablim3, Zbtb20, Adss1, Selenop, Slc2a2, Avpi1, Pex11a, Foxp1, Lamc2, Mif, Mecr, Slc13a4, Orc3, Zcchc24, Stk17b, Qpct, Cebpb,
Dap, Coq10a, Slc25a12, Vcl, C1qa, Lpgat1, Ubd, Prkacb, Sbspon, Hsd11b2, Aldh1a7, Slc17a4, Ltbp1, Adh1c, Nr3c2, Hadha, Acot3, Kgd4, Papss2, Isyna1, Lrp11, Cacna2d3, Cidea, Echdc1, Adamts5,
Htra1, Plgrkt, Apool, Mab21l3, Ssx2ip, Rnaseh2c, Sdc1, Plau, Cryl1, Clec4f, Pon2, Xdh, Decr1, Mpc2, Fgl1, Ago2, Ugt2b34l1, Abcg5, Prim1, Apom, Sltm, Pclaf, Rtn4, Nsmce1, B3gnt2,
Impa2, Kmt2e, Inhbe, Hmgcs2, Plaat3, Mfsd2a, Igfals, METTL7A1, Lurap1l, Ifi44l, Fcna, Myorg, Vwa8, Gramd2b, Cyp2j4, Lpin2

Set: 14d CFB
